BRD-K85823016
Homo sapiens, Harmonizome dataset LINCS L1000 CMAP Chemical Perturbation Consensus Signatures

Set type: small molecule perturbation
Association: gene-small molecule associations by differential expression of gene following small molecule perturbation
Measurement: gene expression by L1000 assay

Increased expression (107):
- SGCE (sarcoglycan epsilon)
- IER3 (immediate early response 3)
- UBE2E1 (ubiquitin conjugating enzyme E2 E1)
- UBE2K (ubiquitin conjugating enzyme E2 K)
- NEAT1 (nuclear paraspeckle assembly transcript 1)
- SLC25A32 (solute carrier family 25 member 32)
- ANKRD1 (ankyrin repeat domain 1)
- ADSS2 (adenylosuccinate synthase 2)
- DSTN (destrin, actin depolymerizing factor)
- MYC (MYC proto-oncogene, bHLH transcription factor)
- BCAT1 (branched chain amino acid transaminase 1)
- ARRB1 (arrestin beta 1)
- ANXA3 (annexin A3)
- TAGLN2 (transgelin 2)
- DARS1 (aspartyl-tRNA synthetase 1)
- RIOX2 (ribosomal oxygenase 2)
- CLDN18 (claudin 18)
- ARAP3 (ArfGAP with RhoGAP domain, ankyrin repeat and PH domain 3)
- AKAP1 (A-kinase anchoring protein 1)
- CNIH3 (cornichon family AMPA receptor auxiliary protein 3)
- HDGFL3 (HDGF like 3)
- TSPAN3 (tetraspanin 3)
- TBXAS1 (thromboxane A synthase 1)
- AKR1B10 (aldo-keto reductase family 1 member B10)
- FOXD1 (forkhead box D1)
- DDA1 (DET1 and DDB1 associated 1)
- SPTBN1 (spectrin beta, non-erythrocytic 1)
- ZNF706 (zinc finger protein 706)
- CORO1C (coronin 1C)
- SH3TC1 (SH3 domain and tetratricopeptide repeats 1)
- ZNF669 (zinc finger protein 669)
- CDK4 (cyclin dependent kinase 4)
- BAALC (BAALC binder of MAP3K1 and KLF4)
- HNRNPK (heterogeneous nuclear ribonucleoprotein K)
- TSEN2 (tRNA splicing endonuclease subunit 2)
- FZD6 (frizzled class receptor 6)
- FHL2 (four and a half LIM domains 2)
- ASAP1 (ArfGAP with SH3 domain, ankyrin repeat and PH domain 1)
- C1QBP (complement C1q binding protein)
- TAF9 (TATA-box binding protein associated factor 9)
- ADAM17 (ADAM metallopeptidase domain 17)
- PLK3 (polo like kinase 3)
- GLTP (glycolipid transfer protein)
- FEV (FEV transcription factor, ETS family member)
- SLC4A7 (solute carrier family 4 member 7)
- ADORA2B (adenosine A2b receptor)
- WDR12 (WD repeat domain 12)
- PNO1 (partner of NOB1 homolog)
- PUS7 (pseudouridine synthase 7)
- CTNNAL1 (catenin alpha like 1)
- ROBO3 (roundabout guidance receptor 3)
- SSBP1 (single stranded DNA binding protein 1)
- ID2 (inhibitor of DNA binding 2)
- CD55 (CD55 molecule (Cromer blood group))
- IFNGR2 (interferon gamma receptor 2)
- ARHGAP12 (Rho GTPase activating protein 12)
- SERPINE1 (serpin family E member 1)
- FAM216A (family with sequence similarity 216 member A)
- TPM4 (tropomyosin 4)
- MARCKS (myristoylated alanine rich protein kinase C substrate)
- DMAC2L (distal membrane arm assembly component 2 like)
- B4GALT6 (beta-1,4-galactosyltransferase 6)
- NCF2 (neutrophil cytosolic factor 2)
- APH1A (aph-1A gamma-secretase subunit)
- AZIN1 (antizyme inhibitor 1)
- SRP72 (signal recognition particle 72)
- CSTB (cystatin B)
- LGALSL (galectin like)
- PRDX3 (peroxiredoxin 3)
- FRMD8 (FERM domain containing 8)
- S100A2 (S100 calcium binding protein A2)
- CTNNB1 (catenin beta 1)
- TMEM230 (transmembrane protein 230)
- MALL (mal, T cell differentiation protein like)
- ARF6 (ARF GTPase 6)
- CORO2A (coronin 2A)
- FKBP5 (FKBP prolyl isomerase 5)
- NAA35 (N-alpha-acetyltransferase 35, NatC auxiliary subunit)
- IL36R (interleukin 36 receptor)
- RAB1A (RAB1A, member RAS oncogene family)
- MCM3AP-AS1 (MCM3AP antisense RNA 1)
- EIF2S3 (eukaryotic translation initiation factor 2 subunit gamma)
- UTRN (utrophin)
- F2RL1 (F2R like trypsin receptor 1)
- ZC3H15 (zinc finger CCCH-type containing 15)
- SNX5 (sorting nexin 5)
- FAS (Fas cell surface death receptor)
- WDR43 (WD repeat domain 43)
- AP1S2 (adaptor related protein complex 1 subunit sigma 2)
- NTAQ1 (N-terminal glutamine amidase 1)
- DMC1 (DNA meiotic recombinase 1)
- GLRX3 (glutaredoxin 3)
- LDLR (low density lipoprotein receptor)
- ABCC1 (ATP binding cassette subfamily C member 1 (ABCC1 blood group))
- FABP5 (fatty acid binding protein 5)
- MORC4 (MORC family CW-type zinc finger 4)
- FASN (fatty acid synthase)
- RAB3D (RAB3D, member RAS oncogene family)
- RAD50 (RAD50 double strand break repair protein)
- PFAS (phosphoribosylformylglycinamidine synthase)
- SLURP1 (secreted LY6/PLAUR domain containing 1)
- PRPF39 (pre-mRNA processing factor 39)
- PAICS (phosphoribosylaminoimidazole carboxylase and phosphoribosylaminoimidazolesuccinocarboxamide synthase)
- GNG5 (G protein subunit gamma 5)
- ECHDC1 (ethylmalonyl-CoA decarboxylase 1)
- OSMR (oncostatin M receptor)
- TRIM16 (tripartite motif containing 16)

Decreased expression (185):
TERF2IP, RBM6, RETREG3, PSMD3, KLHDC10, USP47, CDCA8, KIF4A, CCDC81, VCPIP1, CCL5, CCNF, MFN2, DCAF11, RBM22, DHX8, SETD2, CDK11A, EXT2, FAXDC2, RBM10, TENT5C, ECHDC2, MKRN1, RANBP10,
CHD8, ANAPC5, ERCC5, MFAP1, MYCL, INTS15, BRD8, GZMK, SACM1L, BSCL2, WRAP53, TFIP11, GALNS, TAP1, UBE2C, TAF5, PGAP3, ARHGAP19, TRIM58, HOXC10, CASC3, BPGM, TRANK1, POLR2A, RIC8B,
IL18RAP, RBM15, ZFP36L2, ICMT, ZNF24, ACTR1A, DPF2, GZMB, UPK1A, RACGAP1, PRDM4, FXR2, PIK3CB, COL15A1, ERCC6L, HMCES, MARCHF8, CXCL6, ATG13, SNX6, ESR1, TBK1, GYPE, POLR3B, NDC80,
DDHD2, NDUFS3, NCAM1, UBA7, PARP12, KCTD2, SELP, VPS39, MON1B, ATG4A, ZNF672, EZH1, MAP3K7, AP3M2, CEP104, RNF187, F11R, ZNF34, INTS5, TXLNA, HEXIM1, ZKSCAN5, SLC67A2, IP6K2, FEN1,
TMCC2, REN, MAN2A2, HMGN3, CHIA, KLRK1, CDC34, WRAP73, KIF2C, GON4L, TOMM70, ZC3HAV1, FANCG, DHX16, CTCF, SF3B3, FOXA1, FAM8A1, VDAC3, LUZP1, NASP, PIK3R4, SEMA4C, XCL1, TRIM68,
FASLG, ZNF671, HBBP1, DNAI2, BTD, KIFC1, GOLGA3, FOXM1, TRIM52, NKG7, PHKA2, CDK13, AURKA, EXOSC10, IK, COL21A1, ZNF451, SPAG5, ALAS2, STIL, ANKMY2, URGCP, C2, SAFB2, DKFZP586I1420,
ASCC2, CRKL, TULP3, CASP9, RIPK1, ARHGEF7, SLC61A1, IP6K1, NXF1, SIDT2, NUMA1, TMEM41B, ERCC3, C1R, ABHD10, PRC1, ATF5, NFS1, ARFGAP2, MUL1, KBTBD4, CNOT1, MMP2, ERLIN1, TTC21B,
SENP5, CCR2, CST7, DDX24, TTI2, INTS6, PIM2, DNTTIP2, RHCE, TOP2A
